Organism: Homo sapiens
Source: Harmonizome dataset LINCS L1000 CMAP Signatures of Differentially Expressed Genes for Small Molecules
Set type: small molecule perturbation
Association: gene-small molecule associations by differential expression of gene following small molecule perturbation
Measurement: gene expression by L1000 assay

Increased expression (84):
VLDLR, IGHM, GUSBP11, PLK1, LIMCH1, XIST, ARID4B, LOC100272216, SOCS2, EMX2, MAL, DNAJC12, MAGEA3, CSGALNACT1, EPN2, RUBCNL, FGG, SPP1, STX1A, MDFIC, LY86, TSPAN5, AKR1B1, TCIM, C3,
PAN2, GPRC5A, FAM13A, SAT1, EGFR, GADD45B, DHRS3, LDOC1, NNMT, KRT7, DEPP1, TMT1A, INPP4B, 1060P11.3, GNG11, GSTM1, RHOBTB3, MAGEA6, COL10A1, H2BC5, BAZ2B, KIF20A, AREG, FGB, PSMF1,
IL7R, IGL, EIF5A, ZHX2, AMIGO2, NR3C1, TOP2A, AKR1C2, CBR3, TBC1D31, CP, MVP, CYBA, CXCR4, ITGBL1, PNKP, FXYD5, ADD3, HBP1, CDH6, KLF6, VAMP8, H2BC8, RAB11FIP2, PDZK1IP1,
JUP, GSTM2, PLAAT3, ACAA2, ZBTB20, RAP1GAP, FKBP14, MTUS1, H1-2

Decreased expression (66):
- ABCG1 (ATP binding cassette subfamily G member 1)
- ADO (2-aminoethanethiol dioxygenase)
- AQP3 (aquaporin 3 (Gill blood group))
- ATF5 (activating transcription factor 5)
- ATP2A2 (ATPase sarcoplasmic/endoplasmic reticulum Ca2+ transporting 2)
- CALM1 (calmodulin 1)
- CALML4 (calmodulin like 4)
- CANT1 (calcium activated nucleotidase 1)
- CAPRIN1 (cell cycle associated protein 1)
- CCND1 (cyclin D1)
- CCND2 (cyclin D2)
- CEACAM1 (CEA cell adhesion molecule 1)
- CHGB (chromogranin B)
- CPE (carboxypeptidase E)
- CST7 (cystatin F)
- CXCL14 (C-X-C motif chemokine ligand 14)
- DDX3Y (DEAD-box helicase 3 Y-linked)
- DMD (dystrophin)
- DUSP2 (dual specificity phosphatase 2)
- EFHD1 (EF-hand domain family member D1)
- EIF1AY (eukaryotic translation initiation factor 1A Y-linked)
- FABP5 (fatty acid binding protein 5)
- FAM30A (family with sequence similarity 30 member A)
- FERMT1 (FERM domain containing kindlin 1)
- FUT4 (fucosyltransferase 4)
- FXYD3 (FXYD domain containing ion transport regulator 3)
- GATA2 (GATA binding protein 2)
- GCH1 (GTP cyclohydrolase 1)
- GJA1 (gap junction protein alpha 1)
- HBB (hemoglobin subunit beta)
- HSD17B12 (hydroxysteroid 17-beta dehydrogenase 12)
- ITM2A (integral membrane protein 2A)
- JAG1 (jagged canonical Notch ligand 1)
- KLF5 (KLF transcription factor 5)
- KRT5 (keratin 5)
- MAFF (MAF bZIP transcription factor F)
- MAT2A (methionine adenosyltransferase 2A)
- MIR22HG (MIR22 host gene)
- MYBPC1 (myosin binding protein C1)
- OLFM1 (olfactomedin 1)
- PI3 (peptidase inhibitor 3)
- PODXL (podocalyxin like)
- PTGER4 (prostaglandin E receptor 4)
- PTPRN2 (protein tyrosine phosphatase receptor type N2)
- PTPRZ1 (protein tyrosine phosphatase receptor type Z1)
- RALGDS (ral guanine nucleotide dissociation stimulator)
- RCN1 (reticulocalbin 1)
- RRS1 (regulator of ribosome synthesis 1)
- SAMD4A (sterile alpha motif domain containing 4A)
- SCG2 (secretogranin II)
- SELENOP (selenoprotein P)
- SFN (stratifin)
- SLC25A46 (solute carrier family 25 member 46)
- SLC27A2 (solute carrier family 27 member 2)
- SLCO4A1 (solute carrier organic anion transporter family member 4A1)
- SNAI2 (snail family transcriptional repressor 2)
- SNAP25 (synaptosome associated protein 25)
- SPRR1A (small proline rich protein 1A)
- STAB1 (stabilin 1)
- SUB1 (SUB1 regulator of transcription)
- THAP12 (THAP domain containing 12)
- TLCD3A (TLC domain containing 3A)
- TMEM70 (transmembrane protein 70)
- TSPAN8 (tetraspanin 8)
- WSB2 (WD repeat and SOCS box containing 2)
- YWHAB (tyrosine 3-monooxygenase/tryptophan 5-monooxygenase activation protein beta)

Gene set: BRD-K68174511_torin-2_MCF7_3_h_1.11_um
